Gene list: BRD-A35588707_-666_HT29_6.0_h_10.0_um
Species: Homo sapiens
Database: Harmonizome dataset LINCS L1000 CMAP Signatures of Differentially Expressed Genes for Small Molecules
Set type: small molecule perturbation
Association: gene-small molecule associations by differential expression of gene following small molecule perturbation
Measurement: gene expression by L1000 assay

Increased expression (15):
- 1060P11.3
- BEX4 (brain expressed X-linked 4)
- BLNK (B cell linker)
- BTG3 (BTG anti-proliferation factor 3)
- CCNE2 (cyclin E2)
- CD24 (CD24 molecule)
- CEBPD (CCAAT enhancer binding protein delta)
- CHGB (chromogranin B)
- CXCL13 (C-X-C motif chemokine ligand 13)
- DTL (denticleless E3 ubiquitin protein ligase adapter)
- GMPR (guanosine monophosphate reductase)
- IL13RA2 (interleukin 13 receptor subunit alpha 2)
- QPCT (glutaminyl-peptide cyclotransferase)
- RXYLT1 (ribitol xylosyltransferase 1)
- SLC2A3 (solute carrier family 2 member 3)

Decreased expression (37):
ALCAM, AURKA, CAV1, CAV2, CDC20, CENPA, CENPF, DKK1, EPCAM, EPS8, ERBB2, FABP5, FOXJ3, GPX2, ITGA6, KIF14, KIF20A, LPL, MBNL2, MGLL, MLPH, MYC, NRIP1, NTS, PLK1,
PLK2, PPARG, PTPN12, RASA1, S100P, SCD, SPTBN1, TCF7L2, TLE1, TMT1A, TOX3, ZMIZ1
